Organism: Homo sapiens
Source: Enrichr library LINCS L1000 Chem Pert
Set type: genes differentially expressed after treatment with a drug or compound
Resource: https://clue.io/

Up-regulated or higher (76):
HUNK, PRPF18, WASHC3, NFKBIA, AP1S1, FGA, TCF3, KAT7, PGAM1, CLIP1, KCNA2, YME1L1, SHTN1, SLC25A13, NRP1, BRD3OS, NRG1, PRKCI, EPS8, FSD1, PMP22, FKBP1A, TRPM3, GPD2, TANC2,
HFE, EXOSC4, IDUA, TXNRD1, DNAJC6, YIPF1, HUS1, IL22RA1, RREB1, NPEPL1, PDE4DIP, IGKC, KCNH6, IGHM, JMJD7, PPP2R5D, LAMP2, ALOX5AP, RPA1, TALDO1, SOS2, KHDRBS3, DYRK1B, XK, NPRL3,
REEP4, ZNF407, KDELR2, PTGDR, PTPN21, IMPDH1, DKFZP434A062, NPAS2, CCND2, ZNF132, CDC14A, PMPCA, IL16, NALF2, ETF1, EIF3M, NPBWR2, UBR7, L1CAM, SYNRG, ULK2, WDR59, TCF12, KCNK5, TBC1D1,
CLEC7A

Down-regulated or lower (33):
- ABHD6 (abhydrolase domain containing 6, acylglycerol lipase)
- ACKR4 (atypical chemokine receptor 4)
- ADGRB1 (adhesion G protein-coupled receptor B1)
- ADGRB3 (adhesion G protein-coupled receptor B3)
- AK2 (adenylate kinase 2)
- ALDH6A1 (aldehyde dehydrogenase 6 family member A1)
- ALX3 (ALX homeobox 3)
- ATRAID (all-trans retinoic acid induced differentiation factor)
- ATRX (ATRX chromatin remodeler)
- ATXN7L1 (ataxin 7 like 1)
- BAHD1 (bromo adjacent homology domain containing 1)
- BANF1 (barrier to autointegration nuclear assembly factor 1)
- BCAN (brevican)
- BCR (BCR activator of RhoGEF and GTPase)
- CA5BP1 (carbonic anhydrase 5B pseudogene 1)
- CCDC92 (coiled-coil domain containing 92)
- CD55 (CD55 molecule (Cromer blood group))
- CIB2 (calcium and integrin binding family member 2)
- CLDN7 (claudin 7)
- CNTNAP1 (contactin associated protein 1)
- DFFB (DNA fragmentation factor subunit beta)
- DYNLL1 (dynein light chain LC8-type 1)
- FBXO38 (F-box protein 38)
- FRMD8 (FERM domain containing 8)
- FXR1 (FMR1 autosomal homolog 1)
- GNRHR (gonadotropin releasing hormone receptor)
- HCG4 (HLA complex group 4)
- HNRNPH2 (heterogeneous nuclear ribonucleoprotein H2)
- KAZN (kazrin, periplakin interacting protein)
- NTRK2 (neurotrophic receptor tyrosine kinase 2)
- RRP1B (ribosomal RNA processing 1B)
- ZNF821 (zinc finger protein 821)
- ZNF862 (zinc finger protein 862)

Gene set: CPC006 THP1 6H-rg 108-80.0
